# CEP41

Organism: Homo sapiens
Source: Harmonizome dataset CM4AI KOLF21J CRISPRi Gene Perturbation Atlas
Set type: gene perturbation
Association: gene-gene perturbation associations by differential expression of gene A following perturbation of gene B
Measurement: gene expression by RNA-seq

centrosomal protein 41kDa. This gene encodes a centrosomal and microtubule-binding protein which is predicted to have two coiled-coil domains and a rhodanese domain. In human retinal pigment epithelial cells the protein localized to centrioles and cilia. Mutations in this gene have been associated with Joubert Syndrome 15; an autosomal recessive ciliopathy and neurological disorder. Alternative splicing results in multiple transcript variants. [provided by RefSeq, Mar 2012] (NCBI Entrez Gene Database, 95681)

Increased expression (266):
SRL, TCHH, OR10A2, C8orf48, FCGBP, PROB1, WT1, DSG3, PDE7B, SLC15A5, TYRP1, OLIG1, FOLR3, RIMBP2, HORMAD1, LURAP1L, PDE6A, NOTO, ZNF503, ZNF491, DUXB, NPPB, SLC46A1, GNLY, CYP2E1,
MAGEA8, MGAM2, MYOM3, TGFB3, LYNX1, PTGS2, TMC8, SPN, HMX2, HMX1, MAS1, PRR29, TLDC2, RNASE1, RNASEL, IL23R, OR5A1, PRDM16, ADH6, BIRC7, CA7, ADAMTSL2, SFTPB, TPSD1, CACNG1,
PSCA, SPINK14, MISP, STOML1, PTK6, ATOH7, RASGRF1, OR9H1, MPIG6B, CFAP119, TBXT, HTD2, STING1, MCHR2, ACER1, FMOD, C20orf202, ACSL5, MYL10, ATP4B, TEX55, TEX46, SPMIP10, SPMIP9, ERLN,
NOTCH2NLB, PNMA8C, CCDC194, ZNF593OS, H3-7, SMIM43, H3C14, MYMK, PRR23E, ABO, TRPA1, PRDM7, MIA, MYH13, GZMM, IL5, OR2A14, CACNA1S, IRF8, CCDC17, TUBA3E, GRXCR1, FAM153A, TBX22, ZNF257,
PIWIL3, PRDM6, HNF1B, DLK1, GPR83, LRRC73, PLEK2, TARM1, GTSF1, S100B, CCR1, EXOC3L1, PRR4, TBX21, CD22, PCDHGB2, BTNL8, ANKRD65, TIGD3, SLC32A1, TDRD10, ABTB1, SPINK9, PGK2, CLEC4D,
IL36R, NDNF, BTNL2, KLHL6, POF1B, LRCOL1, TFAP2A, LRRC46, KCNK4, KCNK9, ARHGAP20, MRLN, OR56A3, OR56A4, EXTL1, CERS3, TBXA2R, SHISA8, TMPPE, CLEC1A, LOXHD1, LY6G6D, IGIP, RASA4, RIPK3,
ARHGAP40, CCDC78, SYT5, LIF, AKR7A3, GPR61, TMEM31, CCDC184, PPP1R14D, CHIT1, AICDA, TF, ZC3H12D, PIP, NT5DC4, SIDT1, MORN5, SIGLEC16, TMEM255A, EPN3, DPEP1, PRR15L, GREM1, CSF1R, ALOX15B,
SLITRK3, TEX36, POTEI, SLC34A2, ALLC, DEFB134, RNF224, NAT16, BIN2, GALNT15, TBC1D28, APOB, GPRASP1, GABRD, IRX1, TBPL2, ZC2HC1B, TGM3, RNF148, MROH2A, TGM1, TMIGD2, CMTM2, IGFBP5, HJV,
ATAD3C, LRRC8E, ALG1L2, GPR87, ZNG1F, MFNG, SPATA20, POFUT2, BCL2L12, IFT22, DYNLT5, RAB9B, GHR, SEMA4D, ATP23, PRTG, SEPTIN4, NFATC1, PRRC2C, TSR1, SLC48A1, BCAN, TAFA4, SOX30, CA4,
SPOCK3, PPCS, WDR43, OR14A2, SULT1C2, ID4, SLC16A6, RABEPK, SGMS1, FHAD1, USP50, COL6A3, SNRPF, AGO4, BTBD9, HDAC5, ST8SIA2, CDAN1, SAPCD2, GYG1, RRP8, GAS2L3, ZKSCAN3, TBP, N4BP2L2,
CBR4, SBSPON, MRPL45, ITGB1, UBE2H, NSUN2, KBTBD2, NDUFB1, GPD2, AP3S2, CDK5RAP2, WDR73, HSD11B2, SCART1, ACAD9, TET1

Decreased expression (124):
HIGD1B, PAG1, COL28A1, DUSP26, WLS, TOMM20L, CH25H, SERPINE1, TINAGL1, RSPH6A, TNR, ADCK5, BAAT, SHD, B3GNT9, SGK2, CD101, RAMP3, TP53INP2, RNF39, MMP21, TRAM1L1, NPY, SGCZ, C5AR1,
ANKRD31, ADAM8, CNTN3, COMMD3, CYP2C8, FLRT3, CDH22, RBPJL, AANAT, FAAH, TRMO, INKA1, OR52N2, UPK1B, LSMEM1, NTN5, PEX12, P2RY11, PCDHA1, PROZ, PSKH2, ZFP28, ZNF772, ZNF181, ANXA6,
FBP2, TRAF1, NR1D1, FSTL5, LENG9, ILDR1, ZNF284, ARHGEF6, SPATA17, PISD, CMPK1, SYNJ1, DPPA2, NKAIN1, HTR1A, MTREX, MLF1, ANKRD33B, THADA, PHC3, GPR180, PRICKLE3, CRIM1, DDX59, KANK1,
UVSSA, TCEA2, EFHC2, MRPL10, DSE, ASRGL1, DYM, RDH5, RIPK4, PCSK1, PPP6R3, MYO7A, CACNB3, H4C11, KCNH2, FPGT, FCHSD1, ASNS, DNMT3B, FOXI3, PCDHGA1, DUSP10, PCDHGB7, MDFIC, NPL,
FASTKD2, RAB40B, YLPM1, CLK1, ADCY6, MTHFD2, NCOA7, FRA10AC1, CDYL, ZNF878, PDCD4, PIK3C3, NEXMIF, SLC52A3, HLCS, GPX1, RBX1, ANKRD45, TSC22D3, FXYD5, LRFN1, OOEP, EPHX3, TMEM254
